BRD-K76401790_JNK-IN-5A_HA1E_24_h_0.37_um
Homo sapiens, Harmonizome dataset LINCS L1000 CMAP Signatures of Differentially Expressed Genes for Small Molecules

Set type: small molecule perturbation
Association: gene-small molecule associations by differential expression of gene following small molecule perturbation
Measurement: gene expression by L1000 assay

Increased expression (36):
MMP9, SLC12A2, H2BC12, CXCL8, H2BC4, SELENOP, CD52, HLA-DQA1, TCL1A, H2BC5, HEATR1, HSPA8, PNP, PUDP, H2BC12L, FAR2, RGCC, CHIC2, IGHM, 1060P11.3, FOSL1, CHST1, MAP4K4, CHI3L1, S100A12,
MNAT1, PHLDA1, NCK2, CD9, ACTN1, H2AC6, COCH, NPTX2, CA2, BCLAF1, HLX

Decreased expression (50):
- IGL (immunoglobulin lambda locus)
- PAIP1 (poly(A) binding protein interacting protein 1)
- PTCH1 (patched 1)
- UBE2C (ubiquitin conjugating enzyme E2 C)
- AKR1B10 (aldo-keto reductase family 1 member B10)
- SCN3A (sodium voltage-gated channel alpha subunit 3)
- PSAP (prosaposin)
- DEFB1 (defensin beta 1)
- DNAJB1 (DnaJ heat shock protein family (Hsp40) member B1)
- IGFBP3 (insulin like growth factor binding protein 3)
- COL1A1 (collagen type I alpha 1 chain)
- CCNF (cyclin F)
- MXRA5 (matrix remodeling associated 5)
- ENOSF1 (enolase superfamily member 1)
- KRT7 (keratin 7)
- GADD45B (growth arrest and DNA damage inducible beta)
- MATN2 (matrilin 2)
- SLC2A10 (solute carrier family 2 member 10)
- IMPA2 (inositol monophosphatase 2)
- LDLR (low density lipoprotein receptor)
- VLDLR (very low density lipoprotein receptor)
- BHLHE40 (basic helix-loop-helix family member e40)
- CADM1 (cell adhesion molecule 1)
- MAF (MAF bZIP transcription factor)
- CCL4 (C-C motif chemokine ligand 4)
- ZCCHC24 (zinc finger CCHC-type containing 24)
- CD24 (CD24 molecule)
- TFF3 (trefoil factor 3)
- ADAM12 (ADAM metallopeptidase domain 12)
- SGCE (sarcoglycan epsilon)
- GOLM1 (golgi membrane protein 1)
- IGFBP5 (insulin like growth factor binding protein 5)
- LUM (lumican)
- TACSTD2 (tumor associated calcium signal transducer 2)
- HYOU1 (hypoxia up-regulated 1)
- ID4 (inhibitor of DNA binding 4)
- TUFT1 (tuftelin 1)
- HMGCS1 (3-hydroxy-3-methylglutaryl-CoA synthase 1)
- SPINK1 (serine peptidase inhibitor Kazal type 1)
- NEDD9 (neural precursor cell expressed, developmentally down-regulated 9)
- SCGB2A2 (secretoglobin family 2A member 2)
- MFAP5 (microfibril associated protein 5)
- SFRP1 (secreted frizzled related protein 1)
- CHSY1 (chondroitin sulfate synthase 1)
- SMCO4 (single-pass membrane protein with coiled-coil domains 4)
- CD200 (CD200 molecule)
- MAPKAPK5 (MAPK activated protein kinase 5)
- TOP2A (DNA topoisomerase II alpha)
- SFRP4 (secreted frizzled related protein 4)
- UBE2A (ubiquitin conjugating enzyme E2 A)
